# Atazanavir (sulfate)_HOP62

Organism: Homo sapiens
Source: Harmonizome dataset Tahoe Therapeutics Tahoe 100M Perturbation Atlas
Set type: drug perturbation
Association: gene-drug perturbation associations by differential expression of gene following drug perturbation
Measurement: gene expression by RNA-seq

Atazanavir (sulfate) perturbation in HOP62 cell line (Tahoe Therapeutics)

Increased expression (100):
- TRIO (trio Rho guanine nucleotide exchange factor)
- SERPINE1 (serpin family E member 1)
- PABPC1 (poly(A) binding protein cytoplasmic 1)
- FAM13A (family with sequence similarity 13 member A)
- SIPA1L3 (signal induced proliferation associated 1 like 3)
- ERRFI1 (ERBB receptor feedback inhibitor 1)
- ELL2 (elongation factor for RNA polymerase II 2)
- MYH9 (myosin heavy chain 9)
- ADM (adrenomedullin)
- JARID2 (jumonji and AT-rich interaction domain containing 2)
- FNDC3B (fibronectin type III domain containing 3B)
- SPAG9 (sperm associated antigen 9)
- SETD5 (SET domain containing 5)
- OGA (O-GlcNAcase)
- MCL1 (MCL1 apoptosis regulator, BCL2 family member)
- HELZ (helicase with zinc finger)
- RBPJ (recombination signal binding protein for immunoglobulin kappa J region)
- GOLGA4 (golgin A4)
- IGFBP3 (insulin like growth factor binding protein 3)
- SLC2A3 (solute carrier family 2 member 3)
- UBA6 (ubiquitin like modifier activating enzyme 6)
- RASA3 (RAS p21 protein activator 3)
- FLNB (filamin B)
- HILPDA (hypoxia inducible lipid droplet associated)
- MSN (moesin)
- RNMT (RNA guanine-7 methyltransferase)
- CD109 (CD109 molecule)
- RUNX1 (RUNX family transcription factor 1)
- MAP4K4 (mitogen-activated protein kinase kinase kinase kinase 4)
- COPA (coat protein complex I subunit alpha)
- DTNA (dystrobrevin alpha)
- RICTOR (RPTOR independent companion of MTOR complex 2)
- RBM39 (RNA binding motif protein 39)
- SEC24A (SEC24 homolog A, COPII component)
- WAC (WW domain containing adaptor with coiled-coil)
- EIF1 (eukaryotic translation initiation factor 1)
- P4HA1 (prolyl 4-hydroxylase subunit alpha 1)
- COL6A2 (collagen type VI alpha 2 chain)
- FMNL2 (formin like 2)
- ATP13A3 (ATPase 13A3)
- HIVEP2 (HIVEP zinc finger 2)
- ABL2 (ABL proto-oncogene 2, non-receptor tyrosine kinase)
- KMT2C (lysine methyltransferase 2C)
- AKT3 (AKT serine/threonine kinase 3)
- ZNF292 (zinc finger protein 292)
- MARCHF6 (membrane associated ring-CH-type finger 6)
- NUP58 (nucleoporin 58)
- RNF24 (ring finger protein 24)
- UBR5 (ubiquitin protein ligase E3 component n-recognin 5)
- NGLY1 (N-glycanase 1)
- WSB1 (WD repeat and SOCS box containing 1)
- GRB10 (growth factor receptor bound protein 10)
- KMT2E (lysine methyltransferase 2E (inactive))
- AFF1 (ALF transcription elongation factor 1)
- ESYT2 (extended synaptotagmin 2)
- SPARC (secreted protein acidic and cysteine rich)
- RAB1A (RAB1A, member RAS oncogene family)
- HPCAL1 (hippocalcin like 1)
- DDIT4 (DNA damage inducible transcript 4)
- USP3 (ubiquitin specific peptidase 3)
- BHLHE40 (basic helix-loop-helix family member e40)
- SEPTIN9 (septin 9)
- INSIG2 (insulin induced gene 2)
- PRRC2C (proline rich coiled-coil 2C)
- USP34 (ubiquitin specific peptidase 34)
- LCORL (ligand dependent nuclear receptor corepressor like)
- RLF (RLF zinc finger)
- MIS18BP1 (MIS18 binding protein 1)
- RAP1B (RAP1B, member of RAS oncogene family)
- NPM1 (nucleophosmin 1)
- KHDRBS3 (KH RNA binding domain containing, signal transduction associated 3)
- MAP2K1 (mitogen-activated protein kinase kinase 1)
- TNS1 (tensin 1)
- MT2A (metallothionein 2A)
- HNRNPA1 (heterogeneous nuclear ribonucleoprotein A1)
- LOX (lysyl oxidase)
- PTK2 (protein tyrosine kinase 2)
- MYO1B (myosin IB)
- PPFIBP1 (PPFIB scaffold protein 1)
- RB1CC1 (RB1 inducible coiled-coil 1)
- VMP1 (vacuole membrane protein 1)
- CHD1 (chromodomain helicase DNA binding protein 1)
- ARRDC3 (arrestin domain containing 3)
- CBFA2T2 (CBFA2/RUNX1 partner transcriptional co-repressor 2)
- PICALM (phosphatidylinositol binding clathrin assembly protein)
- HOOK2 (hook microtubule tethering protein 2)
- DYRK1A (dual specificity tyrosine phosphorylation regulated kinase 1A)
- RNF149 (ring finger protein 149)
- PTPN12 (protein tyrosine phosphatase non-receptor type 12)
- TAF15 (TATA-box binding protein associated factor 15)
- HP1BP3 (heterochromatin protein 1 binding protein 3)
- BTAF1 (B-TFIID TATA-box binding protein associated factor 1)
- G0S2 (G0/G1 switch 2)
- NAP1L1 (nucleosome assembly protein 1 like 1)
- APBB2 (amyloid beta precursor protein binding family B member 2)
- UACA (uveal autoantigen with coiled-coil domains and ankyrin repeats)
- PUM2 (pumilio RNA binding family member 2)
- CEP192 (centrosomal protein 192)
- KDM3A (lysine demethylase 3A)
- SRP54 (signal recognition particle 54)

Decreased expression (100):
- VIM (vimentin)
- ENO1 (enolase 1)
- HSPA5 (heat shock protein family A (Hsp70) member 5)
- HSP90AA1 (heat shock protein 90 alpha family class A member 1)
- HSP90B1 (heat shock protein 90 beta family member 1)
- AHNAK (AHNAK nucleoprotein)
- CD44 (CD44 molecule (IN blood group))
- DCBLD2 (discoidin, CUB and LCCL domain containing 2)
- TMSB10 (thymosin beta 10)
- HMGA2 (high mobility group AT-hook 2)
- ACTG1 (actin gamma 1)
- NAV1 (neuron navigator 1)
- GLIS3 (GLIS family zinc finger 3)
- CCND1 (cyclin D1)
- PDIA3 (protein disulfide isomerase family A member 3)
- ASPH (aspartate beta-hydroxylase)
- TPT1 (tumor protein, translationally-controlled 1)
- IGF2 (insulin like growth factor 2)
- MAP1B (microtubule associated protein 1B)
- TPM4 (tropomyosin 4)
- HSP90AB1 (heat shock protein 90 alpha family class B member 1)
- ZBTB20 (zinc finger and BTB domain containing 20)
- PLOD2 (procollagen-lysine,2-oxoglutarate 5-dioxygenase 2)
- GAPDH (glyceraldehyde-3-phosphate dehydrogenase)
- ANXA2 (annexin A2)
- BICD1 (BICD cargo adaptor 1)
- CDCP1 (CUB domain containing protein 1)
- NALF1 (NALCN channel auxiliary factor 1)
- MYL12A (myosin light chain 12A)
- VCL (vinculin)
- FN1 (fibronectin 1)
- TPM1 (tropomyosin 1)
- RPL35A (ribosomal protein L35a)
- RPL12 (ribosomal protein L12)
- PHLDA1 (pleckstrin homology like domain family A member 1)
- CALR (calreticulin)
- RPLP1 (ribosomal protein lateral stalk subunit P1)
- LOC112694756 (uncharaterized LOC112694756)
- ITGA3 (integrin subunit alpha 3)
- RPS6 (ribosomal protein S6)
- RPS8 (ribosomal protein S8)
- PRSS23 (serine protease 23)
- TUBB6 (tubulin beta 6 class V)
- EGR1 (early growth response 1)
- ANTXR1 (ANTXR cell adhesion molecule 1)
- EXT1 (exostosin glycosyltransferase 1)
- TUBB (tubulin beta class I)
- RPL34 (ribosomal protein L34)
- BPTF (bromodomain PHD finger transcription factor)
- RAI14 (retinoic acid induced 14)
- CENPF (centromere protein F)
- DST (dystonin)
- S100A10 (S100 calcium binding protein A10)
- POTEF (POTE ankyrin domain family member F)
- ZBTB38 (zinc finger and BTB domain containing 38)
- CANX (calnexin)
- YWHAZ (tyrosine 3-monooxygenase/tryptophan 5-monooxygenase activation protein zeta)
- HMGB1 (high mobility group box 1)
- RIN2 (Ras and Rab interactor 2)
- SLC16A3 (solute carrier family 16 member 3)
- UBB (ubiquitin B)
- RPS24 (ribosomal protein S24)
- CDH13 (cadherin 13)
- COL1A1 (collagen type I alpha 1 chain)
- ENPP1 (ectonucleotide pyrophosphatase/phosphodiesterase 1)
- CAPN2 (calpain 2)
- CYB5R3 (cytochrome b5 reductase 3)
- EGFR (epidermal growth factor receptor)
- PRH1 (proline rich protein HaeIII subfamily 1)
- CDK6 (cyclin dependent kinase 6)
- YWHAB (tyrosine 3-monooxygenase/tryptophan 5-monooxygenase activation protein beta)
- SYAP1 (synapse associated protein 1)
- TANC2 (tetratricopeptide repeat, ankyrin repeat and coiled-coil containing 2)
- FTH1 (ferritin heavy chain 1)
- CAVIN1 (caveolae associated protein 1)
- TAS2R14 (taste 2 receptor member 14)
- PGK1 (phosphoglycerate kinase 1)
- NRP1 (neuropilin 1)
- KCNQ5 (potassium voltage-gated channel subfamily Q member 5)
- FRMD4A (FERM domain containing 4A)
- PXDN (peroxidasin)
- ASPM (assembly factor for spindle microtubules)
- SH3KBP1 (SH3 domain containing kinase binding protein 1)
- MT1E (metallothionein 1E)
- TNNC1 (troponin C1, slow skeletal and cardiac type)
- PRKDC (protein kinase, DNA-activated, catalytic subunit)
- P4HB (prolyl 4-hydroxylase subunit beta)
- RPL38 (ribosomal protein L38)
- OSMR (oncostatin M receptor)
- ARPC2 (actin related protein 2/3 complex subunit 2)
- CEP112 (centrosomal protein 112)
- PITPNC1 (phosphatidylinositol transfer protein cytoplasmic 1)
- ANKUB1 (ankyrin repeat and ubiquitin domain containing 1)
- GNAS (GNAS complex locus)
- ID1 (inhibitor of DNA binding 1)
- MBD5 (methyl-CpG binding domain protein 5)
- LGALS1 (galectin 1)
- MYO9A (myosin IXA)
- PALLD (palladin, cytoskeletal associated protein)
- PODXL (podocalyxin like)
